tetrandrine-6082
Homo sapiens, Harmonizome dataset CMAP Signatures of Differentially Expressed Genes for Small Molecules

Set type: small molecule perturbation
Association: gene-small molecule associations by differential expression of gene following small molecule perturbation
Measurement: gene expression by microarray

Increased expression (99):
- ACSL4 (acyl-CoA synthetase long chain family member 4)
- ACTN2 (actinin alpha 2)
- ADAMTS5 (ADAM metallopeptidase with thrombospondin type 1 motif 5)
- AFF2 (ALF transcription elongation factor 2)
- ARHGDIG (Rho GDP dissociation inhibitor gamma)
- AVPR1B (arginine vasopressin receptor 1B)
- BEGAIN (brain enriched guanylate kinase associated)
- BHLHE40 (basic helix-loop-helix family member e40)
- BMP1 (bone morphogenetic protein 1)
- C3 (complement C3)
- CADM4 (cell adhesion molecule 4)
- CAMSAP1 (calmodulin regulated spectrin associated protein 1)
- CCNG2 (cyclin G2)
- CD1A (CD1a molecule)
- CD200 (CD200 molecule)
- CDK6 (cyclin dependent kinase 6)
- CDY1 (chromodomain Y-linked 1)
- CLCN6 (Cl-/H+ antiporter 6)
- COL10A1 (collagen type X alpha 1 chain)
- CPED1 (cadherin like and PC-esterase domain containing 1)
- CPQ (carboxypeptidase Q)
- CYP2A7 (cytochrome P450 family 2 subfamily A member 7)
- DDIT4 (DNA damage inducible transcript 4)
- DES (desmin)
- DGKQ (diacylglycerol kinase theta)
- DMBT1 (deleted in malignant brain tumors 1)
- DVL3 (dishevelled segment polarity protein 3)
- EGF (epidermal growth factor)
- ELAVL2 (ELAV like RNA binding protein 2)
- FAM117A (family with sequence similarity 117 member A)
- FBN1 (fibrillin 1)
- FGF22 (fibroblast growth factor 22)
- FOXO4 (forkhead box O4)
- GBP2 (guanylate binding protein 2)
- GLT8D2 (glycosyltransferase 8 domain containing 2)
- GM2A (ganglioside GM2 activator)
- GPR135 (G protein-coupled receptor 135)
- GRK5 (G protein-coupled receptor kinase 5)
- GRM2 (glutamate metabotropic receptor 2)
- GSAP (gamma-secretase activating protein)
- HDAC6 (histone deacetylase 6)
- HLA-DPA1 (major histocompatibility complex, class II, DP alpha 1)
- HMGCR (3-hydroxy-3-methylglutaryl-CoA reductase)
- HMGCS1 (3-hydroxy-3-methylglutaryl-CoA synthase 1)
- HOXA10 (homeobox A10)
- HOXA7 (homeobox A7)
- HPGD (15-hydroxyprostaglandin dehydrogenase)
- IDI1 (isopentenyl-diphosphate delta isomerase 1)
- IFIT1 (interferon induced protein with tetratricopeptide repeats 1)
- IL21R (interleukin 21 receptor)
- INKA2 (inka box actin regulator 2)
- INSIG1 (insulin induced gene 1)
- ISG20 (interferon stimulated exonuclease gene 20)
- KDR (kinase insert domain receptor)
- KIF21B (kinesin family member 21B)
- KLHL24 (kelch like family member 24)
- LAMP1 (lysosome associated membrane protein 1)
- LPIN1 (lipin 1)
- MAFF (MAF bZIP transcription factor F)
- MEAK7 (MTOR associated protein MEAK7)
- MED25 (mediator complex subunit 25)
- MRPL41 (mitochondrial ribosomal protein L41)
- MSMO1 (methylsterol monooxygenase 1)
- MST1 (macrophage stimulating 1)
- MT1F (metallothionein 1F)
- MVD (mevalonate diphosphate decarboxylase)
- NPPA (natriuretic peptide A)
- NRG1 (neuregulin 1)
- NUPR1 (nuclear protein 1, transcriptional regulator)
- P2RX1 (purinergic receptor P2X 1)
- PHLDA1 (pleckstrin homology like domain family A member 1)
- PLA2G2A (phospholipase A2 group IIA)
- PLA2G3 (phospholipase A2 group III)
- PMS2P3 (PMS1 homolog 2, mismatch repair system component pseudogene 3)
- SERHL2 (serine hydrolase like 2)
- SERPINE1 (serpin family E member 1)
- SLC11A1 (solute carrier family 11 member 1)
- SLC16A5 (solute carrier family 16 member 5)
- SLC1A4 (solute carrier family 1 member 4)
- SLCO4C1 (solute carrier organic anion transporter family member 4C1)
- SQLE (squalene epoxidase)
- STAC (SH3 and cysteine rich domain)
- SYN3 (synapsin III)
- TAFAZZIN (tafazzin, phospholipid-lysophospholipid transacylase)
- TAGLN3 (transgelin 3)
- TBX1 (T-box transcription factor 1)
- TLR2 (toll like receptor 2)
- TNFSF9 (TNF superfamily member 9)
- TOR4A (torsin family 4 member A)
- TP63 (tumor protein p63)
- TRD (T cell receptor delta locus)
- TTC38 (tetratricopeptide repeat domain 38)
- TUBA4B (tubulin alpha 4b)
- USP22 (ubiquitin specific peptidase 22)
- XIAP (X-linked inhibitor of apoptosis)
- XYLB (xylulokinase)
- ZBED4 (zinc finger BED-type containing 4)
- ZNF442 (zinc finger protein 442)
- ZRSR2P1 (ZRSR2 pseudogene 1)

Decreased expression (98):
ACTG2, ALKBH4, ALOX12P2, ANP32A-IT1, AP1S1, AP3M2, APBB3, ARHGEF1, ASB7, ASPHD1, ATP8B2, BAHD1, BCL9, BFSP1, C5AR2, C9orf40, CAPN15, CBL, CD82, CEP85, CHKB, CNNM4, CRIP1, CSF1R, CYP1A1,
DCP1A, DYSF, ECHDC3, EHMT1, EPHB3, FAN1, FBXO22, FCHSD2, FGFR4, GLS2, GMPR, GPR27, GUSBP3, H2AC16, HIRA, IDI2-AS1, IFNAR1, IPO8, IQSEC2, KAT2A, KATNIP, KDM8, KLC2, KPNA5, KRT13,
LYRM9, MAB21L4, MAST3, MCOLN3, MVP, NABP2, NEUROD4, NOD1, NRSN2, OAS3, ODAD2, ONECUT2, PCSK7, PGBD5, PIGN, PIGQ, PLCB3, PLEKHM2, PLEKHO2, PRPH, PTPN14, RAB40C, RASSF8, RFXAP, SDC3,
SIX1, SLC12A8, SLC22A14, SLC25A23, SLC44A1, SLC68A1, SMAD7, SMARCD3, SP140L, SUN2, TAB1, TGFB1I1, TIMM50, TRIM21, WDR76, WLS, ZBED1, ZBTB39, ZC3H3, ZCCHC24, ZNF286A, ZNF428, ZNF804A
